Organism: Homo sapiens
Source: Enrichr library Disease Perturbations from GEO
Set type: genes differentially expressed in disease samples or models against controls
Resource: http://www.ncbi.nlm.nih.gov/geo/

Up-regulated or higher (163):
ADAM12, ADORA2B, AHSG, AKR1B10, AKR1C3, ALB, ALDH1A3, AMBP, APOA1, APOA2, APOB, APOC1, APOH, ARF4, C4A, CCN2, CD163, CDH11, CDH2, CEMIP, CFHR1, CFHR2, CFI, CLDN11, CLEC5A,
CLSTN2, COL11A1, COL1A1, COL1A2, COL3A1, COL5A1, COL5A2, COXFA4L2, CP, CPB2, CPS1, CPXM1, CPZ, CRABP1, CRABP2, CTHRC1, CTSD, CXCL6, DEFB1, DLK1, DSP, EFNB2, EGFL6, EGR1, EGR2,
EGR3, ENPP6, EPHA7, EYA2, F2RL1, F3, F9, FABP1, FAP, FGA, FGB, FGG, FGL1, FLRT3, FMO1, FN1, FNDC1, FOS, FOXC1, FOXD1, GAP43, GC, GJB2, GOLM1, GPC6,
GPX8, GXYLT2, HAMP, HBA1, HBE1, HEY1, HMCN1, HMOX1, HP, HPR, HRG, IGDCC4, IGF2, IGFBP1, IGFBP2, INHBA, ISLR, ITGBL1, ITIH2, KDELR3, KLF5, KRT14, KRT18, LAMP5, LEAP2,
LEPR, LGALS4, LHFPL2, LINC01088, LOC100505880, LOC440982, LOX, LOXL1, LRRC17, LTBP2, MAGED1, MAPK6, MEST, MFAP2, MLLT11, NEBL, NID2, NR4A2, OMD, ORM1, ORM2, OXTR, PCK1, PCOLCE, PENK,
PKP2, POGLUT2, POSTN, PPBP, PRG4, PSAT1, PTN, RBP1, RGS4, RND3, RNF128, SCG2, SEMA3C, SERPINA1, SERPINA3, SERPIND1, SFRP4, SLC6A1, SLC6A13, SLC7A11, SPP1, TENM2, TF, TIMP1, TM4SF4,
TNFAIP6, TNNC2, TWIST1, UBE2E3, UGT1A10, UGT2B28, UGT2B4, VCAN, VSIG4, VTN, WNT5A, ZIC1, ZIC2

Down-regulated or lower (437):
ACADM, ACKR1, ACTG1, ADAMDEC1, ADAMTS1, ADAR, ADGRE5, ADGRL3, ADGRL4, ADH1B, ADIPOQ, ADIRF, AGL, AHR, AIDA, ALKAL2, AMIGO2, ANAPC16, ANGPTL1, ANKRD29, ANP32A, AOC3, APOBEC3C, AQP1, ARHGAP15,
ARLN, ARMC1, ATP8B1, B2M, BANK1, BCHE, BCL2A1, BIRC3, BLNK, BORCS7, BST2, BTN3A2, BTN3A3, C11orf96, C12orf75, C16orf54, C3, C3orf70, C7, C8orf88, CARD16, CARMN, CASQ2, CAV1, CAVIN2,
CBX7, CCDC3, CCDC69, CCDC91, CCL14, CCL19, CCL21, CCL8, CCN5, CCR7, CCT3, CD37, CD52, CD69, CDKN1B, CEBPZ, CFD, CHRDL1, CLEC4G, CLK1, CMTR2, CNN1, COX7A1, CPA3, CPE,
CPED1, CRIP2, CRYBG1, CSF2RB, CSGALNACT1, CSRP1, CTTNBP2, CXCL11, CXCL12, CXCL13, CXCL14, CXCL9, CXCR4, CYAT1, CYTIP, DAB1, DBNDD2, DCK, DDX39A, DEK, DENND6A, DES, DMTF1, DNAJB14, DNM3OS,
DPT, DSTN, ECRG4, EEF2, EEIG2, EFR3A, EID1, EIF1AX, EIF2B1, EIF3D, EMCN, ENO2, EOGT, EPS15, EVI2B, FABP4, FAM13B, FAM13C, FCMR, FCRLA, FDCSP, FGF7, FHL1, FHL5, FLNA,
FNBP1, FXYD6, G0S2, GBP2, GBP3, GCH1, GIMAP2, GIMAP6, GIMAP7, GLOD4, GNAI1, GOLGA8B, GOLPH3, GPD1L, GPR18, GPR183, GPRASP1, GPX3, GREM1, GRIA2, GSAP, GZMA, GZMK, HDAC1, HLA-A,
HLA-B, HLA-C, HLA-DMA, HLA-DQA1, HLA-DRA, HLA-DRB1, HLA-DRB5, HLA-E, HMGN4, HNRNPU, HOXA5, HOXC6, HOXD8, HPGD, HSD17B11, HSP90AA1, HSP90AB1, HSPA2, HSPB1, ICAM2, ICAM3, ICE1, ID1, ID2, IDO1,
IFI16, IGHA2, IGHG2, IGHG3, IGHG4, IGHV1-69, IGHV3-23, IGHV3-48, IGHV4-59, IGK, IGKC, IGKV1-5, IGKV1OR2-108, IGKV3D-15, IGKV4-1, IGLL3P, IGLV1-36, IGLV1-40, IGLV2-11, IGLV2-23, IL33, IL6, IL7, IL7R, ISCU,
ISG20, ISOC1, ITGA1, ITGA7, ITK, ITPR1, JCHAIN, KAT2B, KLF10, KLRF1, LAPTM4A, LBR, LINC00623, LINC01215, LMOD1, LOC100132741, LOC100133583, LOC100133862, LOC100272216, LOC100286909, LOC100505937, LOC100506948, LOC100507625, LOC286191, LOC652493,
LOC727820, LONRF2, LPL, LRIF1, LRP11, LRRC47, LRRK2, LUM, LY75, LYSMD2, MAFF, MAMDC2, MAOA, MATN2, MEIS1, MEOX1, METTL23, MFAP4, MICAL1, MICU2, MICU3, MIR100HG, MIR155HG, MMRN1, MOAP1,
MORC3, MRFAP1, MRFAP1L1, MRGPRF, MRPL34, MS4A1, MT-CO1, MT-CO2, MT-ND2, MT1M, MYH11, MYL9, MYLK, MYOCD, MZB1, NBPF15, NBPF9, NCOA4, NDUFA13, NDUFA5, NEAT1, NEK7, NEXN, NIBAN1, NLRC3,
NLRC5, NOSTRIN, NPIPB3, NPTN, NPY1R, NR1D2, NR3C2, NRN1, NSRP1, OAZ1, OFD1, OSR2, OTUD6B, P2RX5, P2RY8, PALM2AKAP2, PARK7, PCYOX1, PDLIM3, PDZRN4, PFDN5, PGM5, PI15, PI4KA, PJA2,
PKD2, PKHD1L1, PKIG, PLA2G2A, PLAC8, PLN, PLSCR4, PNMA1, POLR2J2, POU2AF1, PPM1K, PPP1R14A, PRKAR2B, PRPF38B, PRR34-AS1, PRUNE2, PSMA3-AS1, PSMB9, PTPRC, RAB11FIP2, RAC2, RASA4, RASGRP1, RASL12, RASSF3,
RBMXL1, REEP1, RERG, RERGL, RESF1, RGPD8, RGS13, RHOH, RNASE4, RNF180, RNF20, RPL35, RPL36A, RPL39, RPL4, RPL41, RPL6, RPL8, RPL9, RPS16, RSL24D1, RSPO3, SAA2, SACM1L, SBDS,
SBSPON, SCGB2A1, SELE, SELENOK, SELENOM, SELENOW, SELL, SERINC1, SERPINI1, SERTAD2, SFRP1, SH3BGRL, SHPRH, SLAIN1, SLC25A32, SLC25A6, SLTM, SNHG1, SNHG6, SNHG8, SOD2, SORBS1, SOX17, SOX7, SPARCL1,
SRP9, SRPX, STEAP4, STK26, STXBP1, SUDS3, SYNM, SYNPO2, SYPL1, SYTL1, SYTL2, TAF7, TAGLN, TBC1D4, TCEAL1, TCEAL2, TCEAL4, TCERG1, TCIM, TDP2, TENT5C, TGFBR3, THEMIS, TMEM14C, TMEM243,
TMEM267, TMEM35A, TMEM47, TMSB4X, TNC, TNFAIP3, TNFAIP8, TNFRSF17, TNFSF10, TRAPPC6B, TRAT1, TRBC1, TRIM22, TRMT112, TRMT13, TSPAN13, TSPAN2, TSPAN7, TTC14, TUBB6, TXNIP, UBA3, UBD, UBP1, VEGFD,
VGLL3, WIF1, XIST, ZBTB21, ZC3H12D, ZFAND1, ZNF267, ZNF431, ZNF559, ZNF600, ZNF791, ZNF83

Gene set: intracranial aneurysm DOID-10941 human GSE26969 sample 744
Study: GSE26969
